E18 Brains Pae Sac GSE154018 1
Mus musculus, Enrichr library RNAseq Automatic GEO Signatures Mouse

Study: GSE154018
Set type: genes differentially expressed between conditions of a GEO RNA-seq study

Up-regulated or higher (250):
Abracl, Adamts7, Aldh18a1, Anp32a, Apex1, Arhgef2, Arl4d, Armc10, Arx, Bcl11a, Bcl6, Bcl7a, Bhlhe22, Bzw2, Calcoco1, Casp2, Ccng2, Cd24a, Cdc26, Cdca4, Cdca7, Cdk2ap1, Cdk4, Cdkn1b, Cdon,
Cenpv, Cep128, Cfap210, Chchd2, Cnbp, Csrp2, Ctxn1, Cxcr4, Dlx1, Dlx2, Dlx5, Dpy19l1, Dtymk, Efnb1, Efnb2, Eif3e, Eif3k, Emg1, Emx1, Eomes, Epha3, Esd, Ewsr1, Ezh2, Fam107b,
Fbxo32, Fcf1, Fezf2, Fgfr1, Fkbp8, Foxg1, Foxo6, Frmd4b, Fzd2, G2e3, Gins1, Gipr, Gjc1, Gm15500, Gm8203, Golm1, Gpc2, H2az2, H3f3b, Hax1, Hdac5, Hdgf, Hmgn1, Hnrnpa1, Homer3,
Htr3a, Hunk, Id2, Idh2, Ier5, Igf2bp1, Igf2bp3, Igfbpl1, Igsf8, Ing4, Insm1, Itprid1, Jpt1, Kcng1, Kctd15, Kif26a, Kif2c, Kmt5c, Ldb1, Lhx2, Lhx6, Lima1, Lix1, Lnx2, Lrrc20,
Lzts1, Macroh2a1, Maf1, Mapk11, Mapk7, Mc4r, Mcm7, Mdk, Med22, Mex3a, Mical1, Mid1, Midn, Mims2, Mllt3, Mn1, Mpped1, Mpped2, Mrpl52, Msi1, Msra, Mta2, Mtfr1, Mx1, Mycn,
Ndufa2, Neurod2, Neurod6, Neurog2, Nfib, Nfyb, Ninl, Nr2e1, Nuak1, Odc1, Oma1, Peli1, Phc2, Phf21a, Phf21b, Phf23, Plekhf2, Plekhg2, Plekho1, Poc1b, Pou3f1, Pou3f2, Pou3f3, Pou6f1, Ppp1r14b,
Ppp1r18, Prdm8, Prkd3, Ptma, Ptov1, Ptx3, Rack1, Rai14, Raly, Rasgef1b, Rbm24, Rcc2, Rcor2, Rfc4, Rhebl1, Rhno1, Rnaseh2c, Rnf122, Rpl10, Rpl11, Rpl13a, Rpl18, Rpl22, Rpl23a, Rpl26,
Rpl3, Rpl37a, Rpl7, Rpl8, Rplp1, Rplp2, Rprm, Rps12-ps3, Rps15a, Rps18, Rps24, Rps3, Rps3a1, Rps4x, Rps7, Rps9, Samd1, Sap30, Scand1, Scrt2, Sdc1, Sema6c, Sla, Serinc2, Sh3bp2,
Sh3rf3, Sinhcaf, Lat2, Smim11, Smpd5, Snrpb, Snrpe, Snrpg, Sox11, Sox4, Sp9, Spef1, Sstr2, St7, Sun2, Tbr1, Tceal9, Tcf4, Thtpa, Tiam2, Tiparp, Tipin, Tmed4, Tmem108, Tmem131l,
Tmsb15l, Tmsb4x, Tra2b, Traf4, Trir, Trp53, Trub2, Txlna, U2af1, Ube2s, Usb1, Usp21, Wbp1, Wnt7b, Wrap53, Zbed4, Zbtb18, Zfas1, Zfp219, Zfp68, Zfp740, Zfta, Zfyve1, Zmat2, Zswim4

Down-regulated or lower (249):
Tchh, Syn3, Enpp5, Kcnk9, Slc1a6, Creg2, Rcan3, Akap12, Ccdc85a, Gprin3, Hspa4l, Tenm1, Abat, Sptb, Camk2d, Eps8, Acyp2, Kcnd2, Ppargc1b, Nhs, Tex2, Chml, Zmat4, Myo6, Hhip,
Usp32, Gng12, Lmbr1, Kif13a, Fam184b, Vwc2l, Erc2, Kcnip4, Slc24a2, Nebl, Med12l, Aldh5a1, Fat1, Slc6a11, Myrip, Rab27b, Ache, Lhfpl3, Ide, Slc17a8, AF529169, Elapor2, Grid1, Pcp2, Lgi3,
Nceh1, Fgf12, Ptprg, Nipal3, Sesn3, Tbc1d5, Aqp4, Grid2, Sash1, Unc80, Phkb, Nalcn, Evpl, Ptprt, Brinp3, Me1, Aplp2, Gabra3, Fstl5, Tlx3, Olfm3, Pclo, Adra1b, Eif5a2, Cntnap5a,
Ptchd1, Acadl, Cdc42bpa, Unc13c, Cnnm2, Cntn6, Syt2, Sorcs1, Trpm3, Sptbn1, Smad9, Smim10l2a, Pappa, Sdc2, Ednrb, Plpp3, Stac, Pcdh17, Optn, Dzank1, Pcdh10, Gucy1a2, Tfap2a, Fnbp1, Nap1l3,
Cdh6, Ryr2, Slitrk4, Vamp1, Pdzd2, Luzp2, Ptprn2, Pamr1, Kcnc4, Atoh1, Il6st, Esrrb, Sema3e, Garem1, Pstk, Pax3, Adamts5, Plxdc2, Fam184a, Alcam, Fam169a, Ret, Acsl4, Kcnb2, Cntnap5b,
Arhgef33, Hs3st5, AI464131, Olig2, Aldh7a1, Slc6a2, Tmem135, Pakap, Syn2, Fat2, Peg3, Agt, Far2, Prkcb, Pthlh, Gpr68, Arfgef2, Cx3cl1, Grem2, Tpi1, Rgs17, Sparcl1, Cit, Lynx1, Plcb4,
Clxn, Eeig2, Slc4a10, Ate1, Rora, Fam149a, Hspa1b, Grm3, Plcxd3, Thsd7a, Dbh, Samd4, Pde1c, Grm1, Adcy8, Esrrg, Prep, Pgm2l1, Ksr2, Tln2, Ppm1h, Tmem132d, Sgcb, Arhgef28, Pcdh9,
Dusp3, Inpp5j, Ppp3cc, Ncoa7, Chrm3, Slc4a4, Mast4, Mgat4c, Csmd3, Grm7, Lgi2, Inka2, Ntng1, Cyp26b1, Slc22a3, Pcsk9, Ahi1, Camk4, Cadps2, Tmem229a, Frmpd3, Adgrg2, Ptprr, Cyp2j9, Ablim2,
Nefh, Slc25a18, Grin3a, Cd83, Zdhhc22, Unc5c, Synj1, Kcna2, Rapgef4, Kcnma1, Cdh7, Arhgap26, Tmem117, Wwp1, Nell1, Ttpa, Lrig1, Clgn, Skor2, Ncam2, Cabcoco1, Hs6st3, Gabre, Arhgap24, Tmcc3,
Apba1, Cntn1, Rasgrf2, Cdkl2, Marchf1, Krt222, Habp4, Pcdh11x, Tcf24, Spock3, Cntn4, Akap5, Ldha, Cldn10, Skor1, Ppargc1a, Plekhg1, Rims1, Rbms3, Rev3l, Dnajc6, Tmem255a, Pcdh7, Ca8
